# LJP006 HA1E 24H-PD-0325901-3.33

Organism: Homo sapiens
Source: Enrichr library LINCS L1000 Chem Pert
Set type: genes differentially expressed after treatment with a drug or compound
Resource: https://clue.io/

Up-regulated or higher (95):
- CSF2RB (colony stimulating factor 2 receptor subunit beta)
- IFI27 (interferon alpha inducible protein 27)
- RAB11FIP1 (RAB11 family interacting protein 1)
- RELB (RELB proto-oncogene, NF-kB subunit)
- LGR5 (leucine rich repeat containing G protein-coupled receptor 5)
- IL1RN (interleukin 1 receptor antagonist)
- COMP (cartilage oligomeric matrix protein)
- AMFR (autocrine motility factor receptor)
- TNFAIP2 (TNF alpha induced protein 2)
- HBB (hemoglobin subunit beta)
- PPL (periplakin)
- IFIT1 (interferon induced protein with tetratricopeptide repeats 1)
- OAS2 (2'-5'-oligoadenylate synthetase 2)
- HERC5 (HECT and RLD domain containing E3 ubiquitin protein ligase 5)
- NEDD9 (neural precursor cell expressed, developmentally down-regulated 9)
- IFITM1 (interferon induced transmembrane protein 1)
- S100A11 (S100 calcium binding protein A11)
- IFIT3 (interferon induced protein with tetratricopeptide repeats 3)
- COQ8A (coenzyme Q8A)
- ASNS (asparagine synthetase (glutamine-hydrolyzing))
- CFLAR (CASP8 and FADD like apoptosis regulator)
- SCD (stearoyl-CoA desaturase)
- OAS1 (2'-5'-oligoadenylate synthetase 1)
- SORBS1 (sorbin and SH3 domain containing 1)
- OAS3 (2'-5'-oligoadenylate synthetase 3)
- SPINK1 (serine peptidase inhibitor Kazal type 1)
- IRF9 (interferon regulatory factor 9)
- CAPN1 (calpain 1)
- CYB5A (cytochrome b5 type A)
- TSC22D3 (TSC22 domain family member 3)
- MX1 (MX dynamin like GTPase 1)
- XAF1 (XIAP associated factor 1)
- NID2 (nidogen 2)
- ACSL1 (acyl-CoA synthetase long chain family member 1)
- KLF6 (KLF transcription factor 6)
- PKIG (cAMP-dependent protein kinase inhibitor gamma)
- ABLIM1 (actin binding LIM protein 1)
- GSTM3 (glutathione S-transferase mu 3)
- IL32 (interleukin 32)
- DDX3Y (DEAD-box helicase 3 Y-linked)
- THBS2 (thrombospondin 2)
- KLF4 (KLF transcription factor 4)
- PLSCR1 (phospholipid scramblase 1)
- LMOD1 (leiomodin 1)
- KLF5 (KLF transcription factor 5)
- FGFR2 (fibroblast growth factor receptor 2)
- GSN (gelsolin)
- RAB25 (RAB25, member RAS oncogene family)
- FHL1 (four and a half LIM domains 1)
- ASS1 (argininosuccinate synthase 1)
- MUC1 (mucin 1, cell surface associated)
- EIF1AY (eukaryotic translation initiation factor 1A Y-linked)
- STAT1 (signal transducer and activator of transcription 1)
- NUPR1 (nuclear protein 1, transcriptional regulator)
- CSRP2 (cysteine and glycine rich protein 2)
- TLE4 (TLE family member 4, transcriptional corepressor)
- HSPA2 (heat shock protein family A (Hsp70) member 2)
- MPPED2 (metallophosphoesterase domain containing 2)
- DCN (decorin)
- TUFT1 (tuftelin 1)
- KANK1 (KN motif and ankyrin repeat domains 1)
- USP6NL (USP6 N-terminal like)
- EDN1 (endothelin 1)
- GPC1 (glypican 1)
- COL5A1 (collagen type V alpha 1 chain)
- BAMBI (BMP and activin membrane bound inhibitor)
- KDM5D (lysine demethylase 5D)
- LPL (lipoprotein lipase)
- PLA2G2A (phospholipase A2 group IIA)
- GAGE3
- HSPB7 (heat shock protein family B (small) member 7)
- CXCL10 (C-X-C motif chemokine ligand 10)
- GATM (glycine amidinotransferase)
- RSAD2 (radical S-adenosyl methionine domain containing 2)
- ADGRG6 (adhesion G protein-coupled receptor G6)
- FILIP1L (filamin A interacting protein 1 like)
- PALLD (palladin, cytoskeletal associated protein)
- WFDC1 (WAP four-disulfide core domain 1)
- ACTC1 (actin alpha cardiac muscle 1)
- PSAT1 (phosphoserine aminotransferase 1)
- ISG15 (ISG15 ubiquitin like modifier)
- ICAM1 (intercellular adhesion molecule 1)
- IFI44L (interferon induced protein 44 like)
- OPTN (optineurin)
- BGN (biglycan)
- CD55 (CD55 molecule (Cromer blood group))
- GBP1 (guanylate binding protein 1)
- ARID5B (AT-rich interaction domain 5B)
- CEMIP (cell migration inducing hyaluronidase 1)
- DEPTOR (DEP domain containing MTOR interacting protein)
- IFIH1 (interferon induced with helicase C domain 1)
- PDCD4 (programmed cell death 4)
- HTRA1 (HtrA serine peptidase 1)
- ATF3 (activating transcription factor 3)
- TNFSF10 (TNF superfamily member 10)

Down-regulated or lower (60):
PNMA1 ODC1 SOX9 EDNRA EVI2A GEM RAC2 TMEM158 APOLD1 MT1F FOSL1 NETO2 STC1 TFPI KRT19 RARRES1 ITGA3 SLC16A4 GLRX DKK1 NRIP3 PRR7 ENPP1 ARHGAP29 ADAMTS1
EGR3 HBEGF NTRK2 ALDH1A3 FJX1 GUCY1A1 TGFBR2 GLIPR1 RGCC OAT XIST DCBLD2 CYBA SELENOP NRP1 MT1E LPAR1 TFPI2 CCNB2 ITPRID2 CCND1 EGR2 COL13A1 PHLDA1 SPRED2
CD44 SLC16A3 EGR1 H4C3 TGM2 IGFBP6 CD52 TM4SF1 CDC20 RGS2
